Organism: Homo sapiens
Source: Enrichr library Diabetes Perturbations GEO 2022
Set type: genes differentially expressed in disease samples or models against controls
Resource: https://appyters.maayanlab.cloud/#/Gene_Expression_T2D_Signatures

Down-regulated or lower (159):
AACS, AADACL2, ABCD2, ALG6, ANGPTL8, ANKDD1A, ANKRD12, ANKRD26, ANXA2, ANXA5, APLNR, AQP7, AQP8, AR, ARHGAP11A, ARHGAP6, BTBD10, BTBD8, BTC, C2CD5, CAAP1, CAMK2B, CASP4, CCDC180, CCL3,
CD36, CDH18, CDKN2C, CEP290, CEP70, CEP83, CFAP36, CFD, CHCHD6, CHEK2, CIDEA, CIDEC, CKLF, CLEC1A, COL1A1, COL3A1, CPEB1, CSGALNACT2, CXCL11, CXCL9, CXCR4, CYSLTR2, DCAF12L1, DRC9, DYNLT3,
EDA2R, ELOVL6, ENDOD1, EPHB2, ERBB4, ESCO1, ESM1, FABP4, FITM1, FRK, FXYD6, GATAD1, GBP2, GCK, GIPC2, GNAI1, GPC1, GPNMB, GPRC5B, GRIK5, GSTM3, HNMT, HSD3B2, IL15, ITGB6,
KBTBD11, KGD4, KIF11, KLF6, KRT19, LCORL, LGALS1, LIME1, LIMK1, LIN9, LRRC39, LY6D, MAOA, MGME1, MME, MMP12, MOGAT1, MORC4, MSANTD2, MZT1, NABP1, NLRC5, NTRK2, NUBPL, NXPE2,
OBP2A, OMD, OSBPL3, P2RY14, PDE1A, PFKFB3, PKLR, PLEKHA1, PLGRKT, PLIN4, PLS1, PNLDC1, POLR3G, PRC1, PROCA1, PRSS23, PRSS8, PTPN7, PURG, RGS16, S100A11, S100A6, SACK1A, SAMD9L, SCARA3,
SDCBP2, SEMA5B, SERPINA12, SERPINA7, SERPINB8, SLC17A4, SLC25A41, SLC35F2, SLC8A1, SMC2, SPC25, STK39, SULT1C2, SYNJ2, TAF1D, TBC1D31, TC2N, TCEAL8, THEMIS, THRSP, TLR4, TMSB10, TNFRSF19, TRDN, TRIM5,
TRIM7, TSPAN8, TTC39A, VLDLR, WFDC2, ZC3H8, ZCWPW1, ZDHHC17, ZMAT1

Gene list: GSE70681 PtenDeletion 3Mths Mm Chip Liver
Study: GSE70681
